Gene set: Insoluble Proteins Decreased In Hippocampus Of 12 Wk R6/2 Mice Vs WT PMID29166617
Species: Mus musculus
Database: Enrichr library HDSigDB Mouse 2021
Study: PMID:29166617
Set type: gene signatures collected for Huntington's disease research
Resource: https://www.hdinhd.org/

Genes (9):
Coil, Grid2ip, Rab3a, Pllp, Vapa, Chd4, Rnps1, Rab21, Cers1
